zidovudine-1595
Homo sapiens, Harmonizome dataset CMAP Signatures of Differentially Expressed Genes for Small Molecules

Set type: small molecule perturbation
Association: gene-small molecule associations by differential expression of gene following small molecule perturbation
Measurement: gene expression by microarray

Increased expression (99):
ACKR5 ALAD AP5Z1 ARID4A ATP9B BCAN BPNT2 CA12 CASD1 CATSPERZ CCL20 CCR1 CD86 CHRM4 CIZ1 CLCN7 CNNM2 CNPY3 CR1 CYB561 DCAF15 EFCAB14 EFEMP2 ELF4 EMP2
EPS8L1 EVI5 F3 FASTK GATA2 GFOD2 GGPS1 GNA11 GNA13 HFE HLA-DOA HLA-F HMGCS1 HMGN5 KCNN1 KIFAP3 KRI1 LARP4 MAGOHB MAPK10 MED31 MINDY3 MOB3B MOCS2 MUC5AC
N4BP2L2 NAB2 NCR2 NEURL1 NFATC4 OLFM1 PARP12 PDS5A PICALM PKP3 PLCD1 PPFIA1 PRIM2 PTGDS RALB RASGRP2 RBKS RCBTB2 RECQL REEP1 RNF41 RP2 RPL27A RWDD3 SERINC5
SGSM3 SIGLEC15 SIK3 SLC39A1 SLC4A2 SLC6A13 SORBS3 SPG7 SPN SSNA1 SZRD1 TBC1D30 THTPA TINF2 TMED7 TRAM1 TRAPPC11 TSN VIPR2 YLPM1 ZNF134 ZNF443 ZNF468 ZNRD2

Decreased expression (99):
- KIFC1 (kinesin family member C1)
- TMEM115 (transmembrane protein 115)
- ORC3 (origin recognition complex subunit 3)
- CPNE1 (copine 1)
- MXRA7 (matrix remodeling associated 7)
- HEATR3 (HEAT repeat containing 3)
- SH3GL1 (SH3 domain containing GRB2 like 1, endophilin A2)
- MOSPD3 (motile sperm domain containing 3)
- ERCC2 (ERCC excision repair 2, TFIIH core complex helicase subunit)
- ZNF536 (zinc finger protein 536)
- DNAJC3 (DnaJ heat shock protein family (Hsp40) member C3)
- MMP2 (matrix metallopeptidase 2)
- POLDIP2 (DNA polymerase delta interacting protein 2)
- USB1 (U6 snRNA biogenesis phosphodiesterase 1)
- UNC13B (unc-13 homolog B)
- PELI2 (pellino E3 ubiquitin protein ligase family member 2)
- C11orf68 (chromosome 11 open reading frame 68)
- CTDP1 (CTD phosphatase 1)
- CSTF3 (cleavage stimulation factor subunit 3)
- CDC34 (cell division cycle 34, ubiquitin conjugating enzyme)
- TARBP1 (tRNA guanosine 2 -O-methyltransferase TARBP1)
- MOGS (mannosyl-oligosaccharide glucosidase)
- FES (FES proto-oncogene, tyrosine kinase)
- RPGR (retinitis pigmentosa GTPase regulator)
- FHIP2B (FHF complex subunit HOOK interacting protein 2B)
- AP5S1 (adaptor related protein complex 5 subunit sigma 1)
- TTPAL (alpha tocopherol transfer protein like)
- EGR2 (early growth response 2)
- BAP1 (BRCA1 associated deubiquitinase 1)
- CD69 (CD69 molecule)
- LAMP5 (lysosome associated membrane protein 5)
- LOC729164
- RAB5B (RAB5B, member RAS oncogene family)
- CLPB (ClpB family mitochondrial disaggregase)
- NBAS (NBAS subunit of NRZ tethering complex)
- MSL2 (MSL complex subunit 2)
- MED15 (mediator complex subunit 15)
- FOS (Fos proto-oncogene, AP-1 transcription factor subunit)
- SLC35C1 (solute carrier family 35 member C1)
- MS4A6A (membrane spanning 4-domains A6A)
- GUSBP3 (GUSB pseudogene 3)
- EDC4 (enhancer of mRNA decapping 4)
- SPX (spexin hormone)
- COMMD8 (COMM domain containing 8)
- PUDP (pseudouridine 5'-phosphatase)
- GADD45A (growth arrest and DNA damage inducible alpha)
- PRCC (proline rich mitotic checkpoint control factor)
- MCAT (malonyl-CoA-acyl carrier protein transacylase)
- THBS4 (thrombospondin 4)
- RBM47 (RNA binding motif protein 47)
- PABPC1 (poly(A) binding protein cytoplasmic 1)
- DENND1A (DENN domain containing 1A)
- CSAD (cysteine sulfinic acid decarboxylase)
- CDC42SE1 (CDC42 small effector 1)
- PNPLA6 (patatin like domain 6, lysophospholipase)
- TIMM9 (translocase of inner mitochondrial membrane 9)
- DRAP1 (DR1 associated protein 1)
- ACTR1B (actin related protein 1B)
- TM7SF3 (transmembrane 7 superfamily member 3)
- IFIT1 (interferon induced protein with tetratricopeptide repeats 1)
- DLEU2 (deleted in lymphocytic leukemia 2)
- ZNF274 (zinc finger protein 274)
- FAM174C (family with sequence similarity 174 member C)
- PARP6 (poly(ADP-ribose) polymerase family member 6)
- CLDN15 (claudin 15)
- PAK1IP1 (PAK1 interacting protein 1)
- ZBED1 (zinc finger BED-type containing 1)
- FAM114A1 (family with sequence similarity 114 member A1)
- DIP2A (DIP2 acetate--CoA ligase A)
- FPGS (folylpolyglutamate synthase)
- CAPN15 (calpain 15)
- PEMT (phosphatidylethanolamine N-methyltransferase)
- MUTYH (mutY DNA glycosylase)
- NEK11 (NIMA related kinase 11)
- SLC9A1 (solute carrier family 9 member A1)
- CNR2 (cannabinoid receptor 2)
- TTI1 (TELO2 interacting protein 1)
- RPUSD2 (RNA pseudouridine synthase domain containing 2)
- TRMT1L (tRNA methyltransferase 1L)
- AAAS (aladin WD repeat nucleoporin)
- DDX54 (DEAD-box helicase 54)
- ACO1 (aconitase 1)
- ITPKC (inositol-trisphosphate 3-kinase C)
- MYO1C (myosin IC)
- FTO (FTO alpha-ketoglutarate dependent dioxygenase)
- ADAT1 (adenosine deaminase tRNA specific 1)
- CD248 (CD248 molecule)
- BYSL (bystin like)
- LGALS9 (galectin 9)
- CD300C (CD300c molecule)
- LSP1 (lymphocyte specific protein 1)
- TENT5A (terminal nucleotidyltransferase 5A)
- CD82 (CD82 molecule)
- IFITM3 (interferon induced transmembrane protein 3)
- TGIF1 (TGFB induced factor homeobox 1)
- PIK3C2B (phosphatidylinositol-4-phosphate 3-kinase catalytic subunit type 2 beta)
- CERT1 (ceramide transporter 1)
- UGDH (UDP-glucose 6-dehydrogenase)
- SLC25A13 (solute carrier family 25 member 13)
